Benzydamine
Homo sapiens, Enrichr library LINCS L1000 Chem Pert Consensus Sigs

Set type: genes differentially expressed after treatment with a drug or compound
Resource: https://maayanlab.cloud/sigcom-lincs/#/Download

Up-regulated or higher (248):
AADAC, ABCC5, ACAT2, ACSL1, ADA2, ADAM19, ADAMTS1, ADI1, AFF1, AHSP, AKAP12, AKR1C3, AKR7A2, ALCAM, ALDOC, AMIGO2, ANO10, ANPEP, ARG2, ARHGAP5, ARMCX1, ARNT2, ASPM, ATP6V1D, BANK1,
BAZ2B, BCL2A1, BHLHE40, BTAF1, C2CD2, CAPN2, CAPN3, CASP10, CCL2, CCR2, CD200, CD36, CD40, CD55, CD70, CDCA4, CDH2, CENPE, CENPF, CENPU, CEP170, CETN2, CHMP6, COBLL1, COL9A2,
COQ2, COX7B, CREB3L2, CSTA, CTSG, CTSV, CXCL9, DCLK1, DCT, DCXR, DHCR7, DIP2C, DNAJA3, DOCK10, DTL, DUOX2, EAPP, EBP, EFR3A, ELANE, ELOVL6, ENO2, FABP6, FADS1, FAM13A,
FAM50A, FASN, FBP1, FBXL12, FBXO21, FCER1A, FCER1G, FCER2, FHL1, FIS1, FLRT3, FMR1, FOXN3, FRY, GABRE, GALC, GALNT6, GCNT3, GNAS, GOLGA8A, GOLM1, GPATCH2, GPNMB, GREM1, GSPT2,
GSTA1, GSTA4, GULP1, HBB, HBD, HLA-DMB, HLA-DPB1, HLA-DQB1, ID2, IDI1, IFI16, IGFBP5, IL13RA2, IL16, IL32, INSIG1, IRF9, IRS2, JCHAIN, KIF11, KIF1B, KLK11, L1CAM, LDOC1, LGALS1,
LGALS2, LGR4, LGR5, LMO3, LONP2, LSM5, LSS, LUM, LYST, LYZ, MAGED1, MDFIC, MEIS2, METTL9, MICU2, MLPH, MMP2, MNDA, MOSPD1, MRPL33, MS4A3, MSMO1, MX1, NAGK, NAV2,
NDUFB1, NID1, NME4, NR3C1, NR4A1, NR4A2, NRIP1, NSDHL, NSG1, NTS, NUSAP1, NXN, OLFM4, ORC6, PAFAH1B1, PAN2, PCNA, PCNT, PCP4, PEG10, PGD, PGF, PHTF2, PIK3CD, PKIA,
PLA1A, PLAC8, PLAT, PLEKHM1, PLIN2, PLN, PMEL, PPP3CB, PRC1, PRDX2, PRKCA, PRPF4, PRR15L, PTGS2, PTPN3, RAB32, RAB38, RAB4A, RBM38, REG1B, REG3A, RNASE2, RPL10, RPS27L, RRM2,
SACS, SC5D, SCGB1A1, SFRP1, SIDT2, SIK1, SIRPA, SLC19A2, SLC23A2, SLC24A3, SLC25A46, SLC39A4, SLC6A14, SLC6A8, SLC7A8, SLC9A6, SNX7, SOAT1, SPEN, SQLE, STAT1, SUCO, SULT1C2, SUSD4, SVIL,
TAX1BP1, TBC1D9, TBX3, TCN1, TFAP2C, TFPI2, TGFBI, TLE4, TMX4, TNC, TRIM2, TRMT5, TSNAX, TUBA1A, UBR4, UCP2, VBP1, VEGFC, ZBTB18, ZNF185, ZNF331, ZNF93, ZWINT

Down-regulated or lower (246):
ELP5 CRK SAT1 KIAA0040 RHOC SFN SYT17 EPCAM KRT23 HSPA2 GPER1 PECR SPP1 PRR5 VWF TNFAIP6 LCN2 EDN1 SQOR IGFBP1 GLUL SIRT3 TAGLN2 IKZF1 S100A14
CPM PFDN6 ACOX2 WIF1 POSTN MFNG SRPX2 ANGPT2 S100A2 DAXX CD34 MRPS18B RASSF1 SCGB2A1 ZNF281 TSC22D1 BCL3 CYP26B1 ADM FGG AKIRIN1 PELI1 CHI3L2 PODXL HEATR1
ARHGAP29 NUPR1 EMP1 KDELR1 CD14 ANXA1 SWAP70 DNAJC12 LIAS GRB7 SLC6A1 SPATA20 KLF9 TMEM176B SSR3 TF PROM1 PRMT3 ABLIM1 ANGPT1 CTDSPL CA12 APBB2 AGT GRIA1
ELN AZGP1 NIP7 MMP19 COL3A1 GPR88 ACKR1 TPBG ETHE1 MCTP1 GAP43 UNG PAWR DSP TM4SF1 BPHL CLEC11A BTG1 NRN1 ORM1 PCDH9 BMP7 SNCA ERMP1 EIF5A
LRRC15 DIO2 CP LEFTY1 PTK2B AREG STK26 PRSS21 KLF6 RAMP1 MMP9 NR1H3 ITGB4 SCGB2A2 CST1 PPA1 AHCY PTHLH PITX1 EIF2S3 ADO NID2 GUCY1A1 TMEM176A ASS1
DKK1 IER5 PCYOX1 MAP7 C3 LCK TUBB2B PDZD2 JAM2 MT1M SERPINA3 SPRED2 HIP1 LGALS4 RGCC IGFBP6 FJX1 CXCL3 GPM6A TRAPPC6A CASP2 CDH5 CAV1 TRPM4 DHDDS
S100A7 CDO1 SLC35G2 PEG3 FAM107A AQP4 SERPINI1 EFHD1 LYN SLC39A8 SOD2 AQP1 LPL BIK PCDH17 MECOM SERPINF1 MREG CD59 GPM6B MGLL CLU ABCG1 CLDN10 PLPPR4
IDO1 FAM50B PCOLCE FKBP5 NPR3 LBP KRT5 TIMP4 CAPRIN1 BRD2 ACSL5 GTF2H4 AEBP1 DDIT4 CLIC1 GIMAP6 BAG1 HP CXCL8 ID1 FBLN5 SLC2A5 TSPAN5 BMP4 FGFR4
RRAS CNR1 NPDC1 SLC1A3 TANK MYB FEM1C PDLIM1 GAPDH GADD45A RUBCNL CLDN7 GFAP THY1 VSIG4 FGB INHBB CFB CIAO3 LDHA BZW1 MCL1 NOTCH1 FBXO41 SEL1L3
TFPI ZNF165 SDC2 CTSZ PCCA SPARCL1 IL17RB IGF2BP3 MFHAS1 EIF5 ATF4 MMP7 EFNA1 CD163 SELENOP PNMT RCN1 TDO2 ID3 DKK4 KRT19
